# Blonanserin

Organism: Homo sapiens
Source: Enrichr library Proteomics Drug Atlas 2023
Set type: proteins whose abundance changes after treatment with a compound
Resource: https://www.nature.com/articles/s41587-022-01539-0

Up-regulated or higher (146):
AASS, ABAT, ABCB1, ABHD15, ACAT2, ADAM19, ALG10B, ALKBH6, ALKBH7, AOC1, APOB, ARL6IP1, AZGP1, B4GALT5, BAHCC1, BPTF, CA8, CABLES1, CADPS2, CAMK1D, CCDC9B, CDKN1A, CDKN1B, CEP57, COL14A1,
CTNND2, DHCR24, DHCR7, DLG3, ELL2, ELOVL6, ERG28, EVI5L, FAAH2, FDFT1, FN1, FXR1, GALNT4, GALNT6, GALT, GPATCH3, GRAMD1A, GRAMD2A, GREB1, HMGCR, HMGCS1, HMOX1, HSD17B7, HYLS1, ICA1,
IDI1, IFI35, IFITM3, IGFBP2, INPP5J, KCTD15, KDELR2, KMT2B, KMT2E, KSR1, L3MBTL3, LPIN2, LTBP1, MARCHF6, MB21D2, MBOAT2, MFSD6, MICB, MMACHC, MMADHC, MPV17L2, MSMO1, MT1E, MT1F, MT1X,
MT2A, MVD, MVK, MYBL2, NAT14, NAV2, NF1, NME4, NR1D2, NR4A1, NRP1, ODC1, ONECUT2, ORMDL1, PAQR7, PARP8, PCBD1, PCGF3, PDE3B, PDE5A, PDGFC, PECR, PEG10, PEX12, PLXND1,
PRELID1, PRELID3B, PRUNE2, PWWP2B, PXDN, RAB3IP, RELT, RIC1, RNASE4, RNF2, RTN4R, SAMD1, SARAF, SC5D, SCD, SEC11C, SEMA4C, SEMA6B, SGSM1, SHANK2, SLC25A16, SLC30A1, SLC38A2, SMARCD3, SNTB1,
SNX13, SQLE, SREBF2, STK33, STXBP1, STYK1, SYNE3, TATDN2, TFAP4, TIMM17A, TMBIM6, TMEM128, TMEM263, TMPPE, TPM1, TSPAN3, TXNDC15, VWA1, ZNF335, ZNF431, ZNF516

Down-regulated or lower (145):
LRP11, MRM2, PLSCR1, CLNS1A, CNNM1, COQ7, SH2B1, NMNAT3, SLC39A10, PRAME, IFI30, MTFMT, GPAM, ACAD10, CD55, SERPING1, NAAA, NME6, RUBCN, ZNF281, MICAL2, HDHD3, LSM1, CLPP, NUCB1,
BORCS7, ADIPOR1, RNF17, RPLP1, TRMT10A, LYRM1, AEBP2, OXNAD1, AFG1L, PRXL2A, SPSB3, ARHGEF4, PEX7, HTT, STARD10, SLC25A39, SLC15A4, TTYH3, STK36, HEMK2, SPC24, SLC39A4, ASB7, S100A5, RNASEH2C,
DTNB, CLN5, DTX2, NDUFB8, POLR2I, TSPAN31, BCS1L, MTG1, NSUN3, RSAD1, MMAA, KYAT1, BMP1, PUSL1, EPC1, FBXO31, SLC30A9, PTRHD1, OSGEPL1, ZNF428, TSPAN14, BRCA2, PAK5, FGF19, GFOD2,
RAC3, MLYCD, OSTM1, CPN1, HEXD, SDHC, PIP4P2, EFCAB14, GSTO2, MTRF1L, DKK1, SDHAF3, TAF1A, DSTYK, CALM2, ALKBH1, SGSH, NKAP, PRR14, PRODH, TAB3, SLC25A21, TSTD1, RNFT2, TP73,
STXBP5, VSIG10, ZNRD2, KCNK5, BCAS2, KMT5C, PITX2, CD40, PPME1, PTGES, STARD3, NFU1, HPSE, KRT222, COPS8, RBFA, PPT1, FASTKD3, TJP3, F3, SELENOF, MAD2L1BP, SLC7A1, SAP30L, ZFYVE26,
ASAH1, POLE4, FURIN, C2CD3, HSPA12B, WHAMM, CYB561, ABCC3, KAT14, SBNO2, TRIM14, PKHD1, CD81, RNF7, MRPS18B, COX15, UNC13D, PSMG4, CHCHD1, TESC
